Organism: Homo sapiens
Source: Harmonizome dataset CMAP Signatures of Differentially Expressed Genes for Small Molecules
Set type: small molecule perturbation
Association: gene-small molecule associations by differential expression of gene following small molecule perturbation
Measurement: gene expression by microarray

Increased expression (99):
- TCN1 (transcobalamin 1)
- GSTM4 (glutathione S-transferase mu 4)
- FBXO42 (F-box protein 42)
- TM9SF4 (transmembrane 9 superfamily member 4)
- USF2 (upstream transcription factor 2, c-fos interacting)
- GUSBP3 (GUSB pseudogene 3)
- CIAO3 (cytosolic iron-sulfur assembly component 3)
- KCND3 (potassium voltage-gated channel subfamily D member 3)
- ARFRP1 (ARF related protein 1)
- ECE1 (endothelin converting enzyme 1)
- SLC12A4 (solute carrier family 12 member 4)
- SIRT2 (sirtuin 2)
- SUPT6H (SPT6 homolog, histone chaperone and transcription elongation factor)
- HCFC2 (host cell factor C2)
- CD37 (CD37 molecule)
- VPS45 (vacuolar protein sorting 45 homolog)
- NPRL3 (NPR3 like, GATOR1 complex subunit)
- H6PD (hexose-6-phosphate dehydrogenase/glucose 1-dehydrogenase)
- CFDP1 (chromatin remodeling protein CFDP1)
- POM121L2 (POM121 transmembrane nucleoporin like 2)
- RASSF4 (Ras association domain family member 4)
- HRH3 (histamine receptor H3)
- WDR46 (WD repeat domain 46)
- ARRB2 (arrestin beta 2)
- TBC1D22A (TBC1 domain family member 22A)
- PTBP3 (polypyrimidine tract binding protein 3)
- IGFBP7 (insulin like growth factor binding protein 7)
- PDCD11 (programmed cell death 11)
- FBXW7 (F-box and WD repeat domain containing 7)
- CNOT3 (CCR4-NOT transcription complex subunit 3)
- TAS2R1 (taste 2 receptor member 1)
- TMEM127 (transmembrane protein 127)
- CLIP1 (CAP-Gly domain containing linker protein 1)
- DIS3 (DIS3 exosome endoribonuclease and 3'-5' exoribonuclease)
- CLTCL1 (clathrin heavy chain like 1)
- HTRA2 (HtrA serine peptidase 2)
- LIN7A (lin-7 cell polarity scaffold A)
- ZNF580 (zinc finger protein 580)
- MSH3 (mutS homolog 3)
- ZNF839 (zinc finger protein 839)
- IGF1R (insulin like growth factor 1 receptor)
- MAFF (MAF bZIP transcription factor F)
- RBFOX2 (RNA binding fox-1 homolog 2)
- DNAJC1 (DnaJ heat shock protein family (Hsp40) member C1)
- RALGAPB (Ral GTPase activating protein non-catalytic subunit beta)
- DDX31 (DEAD-box helicase 31)
- C8orf44 (chromosome 8 putative open reading frame 44)
- NXF3 (nuclear RNA export factor 3)
- STUM (stum, mechanosensory transduction mediator homolog)
- UCP2 (uncoupling protein 2)
- NUCB1 (nucleobindin 1)
- OPRPN (opiorphin prepropeptide)
- LIMD2 (LIM domain containing 2)
- PRR4 (proline rich 4)
- MAGED2 (MAGE family member D2)
- ASNSD1 (asparagine synthetase domain containing 1)
- CA14 (carbonic anhydrase 14)
- DHX34 (DExH-box helicase 34)
- NPFFR1 (neuropeptide FF receptor 1)
- SSX2IP (SSX family member 2 interacting protein)
- VPS13C (vacuolar protein sorting 13 homolog C)
- UGDH (UDP-glucose 6-dehydrogenase)
- RNF141 (ring finger protein 141)
- THUMPD2 (THUMP domain 2 tRNA and snRNA guanosine methyltransferase)
- CAMKK2 (calcium/calmodulin dependent protein kinase kinase 2)
- POLG (DNA polymerase gamma, catalytic subunit)
- STAR (steroidogenic acute regulatory protein)
- NR4A1 (nuclear receptor subfamily 4 group A member 1)
- NEK1 (NIMA related kinase 1)
- PPM1G (protein phosphatase, Mg2+/Mn2+ dependent 1G)
- PVR (PVR cell adhesion molecule)
- GTF3C1 (general transcription factor IIIC subunit 1)
- ZKSCAN4 (zinc finger with KRAB and SCAN domains 4)
- NENF (neudesin neurotrophic factor)
- TRAC (T cell receptor alpha constant)
- NDST1 (N-deacetylase and N-sulfotransferase 1)
- COL5A3 (collagen type V alpha 3 chain)
- PITPNA (phosphatidylinositol transfer protein alpha)
- MZF1 (myeloid zinc finger 1)
- ARHGAP33 (Rho GTPase activating protein 33)
- APAF1 (apoptotic peptidase activating factor 1)
- TTLL4 (tubulin tyrosine ligase like 4)
- PKP4 (plakophilin 4)
- NCAPH2 (non-SMC condensin II complex subunit H2)
- NUDT2 (nudix hydrolase 2)
- MACIR (macrophage immunometabolism regulator)
- LRP12 (LDL receptor related protein 12)
- DBT (dihydrolipoamide branched chain transacylase E2)
- PKD1 (polycystin 1, transient receptor potential channel interacting)
- HOXC4 (homeobox C4)
- KIF23 (kinesin family member 23)
- GBA1LP (glucosylceramidase beta 1 like, pseudogene)
- IRGQ (immunity related GTPase Q)
- PPFIBP2 (PPFIB scaffold protein 2)
- PPP6R2 (protein phosphatase 6 regulatory subunit 2)
- ATP10A (ATPase phospholipid transporting 10A (putative))
- PCSK7 (proprotein convertase subtilisin/kexin type 7)
- KIF3C (kinesin family member 3C)
- SULT2B1 (sulfotransferase family 2B member 1)

Decreased expression (100):
- SAMSN1 (SAM domain, SH3 domain and nuclear localization signals 1)
- MED23 (mediator complex subunit 23)
- ATG4A (autophagy related 4A cysteine peptidase)
- BDH2 (3-hydroxybutyrate dehydrogenase 2)
- CATSPERZ (catsper channel auxiliary subunit zeta)
- RBMS3 (RNA binding motif single stranded interacting protein 3)
- COPS5 (COP9 signalosome subunit 5)
- LBR (lamin B receptor)
- NOTCH1 (notch receptor 1)
- CD151 (CD151 molecule (Raph blood group))
- PXMP4 (peroxisomal membrane protein 4)
- ERCC8 (ERCC excision repair 8, CSA ubiquitin ligase complex subunit)
- APIP (APAF1 interacting protein)
- SCN1B (sodium voltage-gated channel beta subunit 1)
- SPRING1 (SREBF pathway regulator in golgi 1)
- ECD (ecdysoneless cell cycle regulator)
- ENOPH1 (enolase-phosphatase 1)
- RPAP1 (RNA polymerase II associated protein 1)
- CDC73 (cell division cycle 73)
- MFSD11 (major facilitator superfamily domain containing 11)
- ZZZ3 (zinc finger ZZ-type containing 3)
- UBE2V2 (ubiquitin conjugating enzyme E2 V2)
- CHRNA2 (cholinergic receptor nicotinic alpha 2 subunit)
- CALCOCO1 (calcium binding and coiled-coil domain 1)
- TEFM (transcription elongation factor, mitochondrial)
- SLC25A38 (solute carrier family 25 member 38)
- NUBP2 (NUBP iron-sulfur cluster assembly factor 2, cytosolic)
- MAGEF1 (MAGE family member F1)
- ARHGEF18 (Rho/Rac guanine nucleotide exchange factor 18)
- MLYCD (malonyl-CoA decarboxylase)
- ARPC3 (actin related protein 2/3 complex subunit 3)
- RALA (RAS like proto-oncogene A)
- IL2RB (interleukin 2 receptor subunit beta)
- OGFRL1 (opioid growth factor receptor like 1)
- TRIM8 (tripartite motif containing 8)
- DDX46 (DEAD-box helicase 46)
- CWC25 (CWC25 spliceosome associated protein)
- MICU2 (mitochondrial calcium uptake 2)
- PNOC (prepronociceptin)
- TTPAL (alpha tocopherol transfer protein like)
- DNAJC12 (DnaJ heat shock protein family (Hsp40) member C12)
- ORC1 (origin recognition complex subunit 1)
- EVL (Enah/Vasp-like)
- MPP3 (MAGUK p55 scaffold protein 3)
- SERTAD3 (SERTA domain containing 3)
- YJU2B (YJU2 splicing factor homolog B)
- KCNMB1 (potassium calcium-activated channel subfamily M regulatory beta subunit 1)
- TMEM184B (transmembrane protein 184B)
- ANKRD27 (ankyrin repeat domain 27)
- CHST2 (carbohydrate sulfotransferase 2)
- SMNDC1 (survival motor neuron domain containing 1)
- REV3L (REV3 like, DNA directed polymerase zeta catalytic subunit)
- RBBP5 (RB binding protein 5, histone lysine methyltransferase complex subunit)
- CCNA1 (cyclin A1)
- CASZ1 (castor zinc finger 1)
- IER3IP1 (immediate early response 3 interacting protein 1)
- SLC7A7 (solute carrier family 7 member 7)
- CDCA3 (cell division cycle associated 3)
- MUL1 (mitochondrial E3 ubiquitin protein ligase 1)
- DCAF10 (DDB1 and CUL4 associated factor 10)
- TMEM165 (transmembrane protein 165)
- ZNF652 (zinc finger protein 652)
- CEND1 (cell cycle exit and neuronal differentiation 1)
- TIPIN (TIMELESS interacting protein)
- GALE (UDP-galactose-4-epimerase)
- GNB3 (G protein subunit beta 3)
- FGR (FGR proto-oncogene, Src family tyrosine kinase)
- DNAJA2 (DnaJ heat shock protein family (Hsp40) member A2)
- CLDN15 (claudin 15)
- DNAJA4 (DnaJ heat shock protein family (Hsp40) member A4)
- PARG (poly(ADP-ribose) glycohydrolase)
- ADAM15 (ADAM metallopeptidase domain 15)
- ACTR8 (actin related protein 8)
- TST (thiosulfate sulfurtransferase)
- LILRA6 (leukocyte immunoglobulin like receptor A6)
- SLC1A5 (solute carrier family 1 member 5)
- ZNF432 (zinc finger protein 432)
- PNRC1 (proline rich nuclear receptor coactivator 1)
- ANXA2P2 (annexin A2 pseudogene 2)
- ABHD3 (abhydrolase domain containing 3, phospholipase)
- PDP1 (pyruvate dehydrogenase phosphatase catalytic subunit 1)
- TWF2 (twinfilin actin binding protein 2)
- CEP170B (centrosomal protein 170B)
- PFKFB3 (6-phosphofructo-2-kinase/fructose-2,6-biphosphatase 3)
- NOL6 (nucleolar protein 6)
- NT5C2 (5'-nucleotidase, cytosolic II)
- RHOC (ras homolog family member C)
- RNF122 (ring finger protein 122)
- LYRM1 (LYR motif containing 1)
- TOGARAM1 (TOG array regulator of axonemal microtubules 1)
- CTSH (cathepsin H)
- YIPF5 (Yip1 domain family member 5)
- PIBF1 (progesterone immunomodulatory binding factor 1)
- ATAD2B (ATPase family AAA domain containing 2B)
- RRN3 (RNA polymerase I transcription factor RRN3)
- DBF4 (DBF4-CDC7 kinase regulatory subunit)
- TYW1 (tRNA-yW synthesizing protein 1 homolog)
- MRM1 (mitochondrial rRNA methyltransferase 1)
- NAP1L4 (nucleosome assembly protein 1 like 4)
- FBXL4 (F-box and leucine rich repeat protein 4)

Set: picotamide-1387
